Gene set: CPC019 HT29 6H-BRD-K34363599-10.0
Species: Homo sapiens
Database: Enrichr library LINCS L1000 Chem Pert
Set type: genes differentially expressed after treatment with a drug or compound
Resource: https://clue.io/

Up-regulated or higher (16):
- ABCC8 (ATP binding cassette subfamily C member 8)
- SLC27A3 (solute carrier family 27 member 3)
- IGFBP1 (insulin like growth factor binding protein 1)
- RREB1 (ras responsive element binding protein 1)
- GM2A (ganglioside GM2 activator)
- DAPK1 (death associated protein kinase 1)
- RPA1 (replication protein A1)
- ADCY2 (adenylate cyclase 2)
- ADRB3 (adrenoceptor beta 3)
- APOE (apolipoprotein E)
- ABCC6 (ATP binding cassette subfamily C member 6)
- NPEPL1 (aminopeptidase like 1)
- IL6ST (interleukin 6 cytokine family signal transducer)
- CCL18 (C-C motif chemokine ligand 18)
- MAIP1 (matrix AAA peptidase interacting protein 1)
- REEP4 (receptor accessory protein 4)

Down-regulated or lower (5):
AMDHD2, GRM1, KPNA6, L1CAM, PLCB3
